Silenced gene: MGAT1
Species: Homo sapiens
Database: CM4AI KOLF21J CRISPRi Gene Perturbation Atlas, Harmonizome

Up-regulated genes (217):
SLC16A1, ZFAT, EPX, SIX1, SP100, AMN, SLC22A9, ANKIB1, CAGE1, GREP1, DLX2, COL6A5, UBA7, EIF2S3B, TSPYL6, ZNF556, BRDT, CD164L2, GBP4, MPPED1, H4C15, NBDY, METTL3, NRP1, MAD1L1,
PDCD1LG2, TTC9, C20orf204, FOXA2, FIGNL2, TSPAN19, CDH17, TMEM31, PRR4, FADS6, KLHDC10, TAPBPL, SULT1A3, BTBD19, KIAA0040, ADRA1D, H4C8, PLEKHN1, GTF2F1, KCNA2, GLIPR1L2, ITGA11, MYBPC1, ERICH6B, PLEK,
ISLR2, PEA15, SMCO3, RPP38, AKR1C2, PSTPIP1, TACSTD2, IRF8, DEPP1, FAM8A1, ORC2, N4BP2L2, CEP83, ERLN, MRPL39, REELD1, SLPI, TNFAIP6, ASNSD1, PRLHR, PDE1B, SPATA25, PRR35, SYT5, MINDY4B,
RBP4, PARP3, CYP1A1, PAK1, PDZRN3, DTYMK, AGT, ZNF365, CD160, PAX7, ROPN1L, TTC16, KCNK13, CSF1R, GBX2, ADIG, BTLA, TAS2R30, GSC2, THEM5, ALDH3A1, CFAP61, ARRDC2, GJA5, TMEM255A,
CTSO, THSD8, CBX3, IMPG1, CLUL1, PTH2, ARR3, SLC31A2, SIX3, CXCR2, P2RX1, RTL5, ADAM21, NOD2, ZNF597, ADH5, C1QTNF9B, CLPTM1, LYL1, H3-7, PNMA8B, H2AC15, PROX2, PADI3, TRAPPC3L,
C2CD4B, LAMTOR4, NEURL1B, NEMF, AACS, STX18, LYPD5, MFAP2, SPRR2E, IMPG2, STYXL2, SERPINB3, CSTL1, FPR2, FZD1, VEGFC, ERVW-1, C15orf62, DLX4, GGACT, CHST5, ZNF441, DLK2, FAM228A, BARX1,
PPP1R14C, HSPA1L, MAB21L2, CD3E, SBK2, TMEM82, MIA, C2orf15, NHLH1, ZC3H12D, APOA2, ADAM18, PGA5, PHF3, FOXL2NB, ACRBP, EBP, TMEM121, ELOA2, SYT15B, GID4, ZBED6, OAZ3, VPS37B, TBX20,
GAGE10, ENSA, OR2B6, GJD2, PTCH2, KRT19, GJC2, FIBIN, LIPH, CNGB1, GOSR1, SLC2A2, MMP19, FGF9, AP4S1, CATIP, AXDND1, NYX, MOBP, SLC22A31, AMER3, SCN4B, AGBL4, GRIN2C, RXRG,
CFAP144, PITX3, CTAGE4, C1D, ATAD3C, IDH1, SLC16A11, VWA3B, ZNF43, WNT2, TMT1B, KLK15, SFTPB, HJV, CA4, TSGA13, CNOT11
